Organism: Homo sapiens
Source: Enrichr library LINCS L1000 Chem Pert Consensus Sigs
Set type: genes differentially expressed after treatment with a drug or compound
Resource: https://maayanlab.cloud/sigcom-lincs/#/Download

Up-regulated or higher (243):
A2M, ACKR1, ACTB, ACTC1, ACTG2, ADAMDEC1, ADGRL4, ADIRF, AGPAT5, AGR2, AGT, AK4, AMD1, ANGPT2, AOC3, AP2S1, APOLD1, ARAP2, ASCL1, ATG101, ATP1A2, ATP8A1, ATP8B1, BAG3, BCL2A1,
BTG1, C1QA, CA12, CA2, CAB39, CALM3, CASP2, CASP7, CCL13, CCL19, CCL20, CCL21, CCNB2, CCNF, CCNG2, CD1C, CD1E, CD38, CD69, CD8A, CDC20, CDKN3, CHI3L1, CHN1, CHN2,
CLEC4A, CLU, CNIH1, CNN1, CNR1, COCH, COL3A1, COL6A3, COX7A1, CPE, CPM, CPVL, CRK, CRLF1, CSRP2, CST3, CTSZ, CXCL2, CXCL5, CXCL9, CYP27B1, DCBLD2, DEPP1, DES, DHDDS,
DIPK1A, DLC1, DMBT1, DPM1, DPT, DPYSL3, E2F2, EDIL3, EFNB2, EIF1B, EIF2S3, EIF5A, ELOVL1, ENG, ENPP2, EPHA3, EPS8, FAM107A, FGL1, FILIP1L, FN1, FOXF1, FOXO1, GIMAP4, GIMAP5,
GIMAP6, GJA1, GLUL, GPR183, GTF2H5, HBEGF, HEY1, HLA-DQB1, HSPA1A, HSPA8, HSPB8, IARS2, IDO1, IFI6, IFRD2, IGFBP5, IGSF6, IKBKE, IL1R2, IL1RN, IL7R, ITGA7, IVNS1ABP, JAG1, KBTBD2,
KCNE4, KCNJ2, KCTD12, KLHL21, KLK11, KLK2, KYNU, LAD1, LAMP3, LCK, LDB3, LRIG1, LSM5, MAP7, MCF2L, METTL5, MGP, MGST3, MMD, MMP12, MMP9, MRPL20, MRPS16, MSMB, MSX1,
MUC13, MYH11, NEK2, NGRN, NKX3-1, NNMT, NPY, NRN1, NRXN3, NUDT9, NUTF2, ODC1, OLA1, PAX6, PCP4, PDE4D, PDE4DIP, PEG3, PHLDA1, PITPNB, PKP1, PLA2G7, PLN, PLOD2, PLVAP,
PLXDC1, POSTN, PPIF, PRDX2, PRF1, PTPRN2, PTTG1, RAMP1, RAMP3, RAPGEF5, RCAN1, RFX5, RGS1, RGS5, RNASE6, RPS26, RPS5, RTN1, RUVBL2, S100A14, S100B, S1PR1, SELE, SELENOW, SLAMF8,
SLC20A1, SLC4A4, SMTN, SNRPD1, SNX11, SOBP, SORBS1, SPARCL1, SPOCK1, SPRR3, TACC1, TARP, TBC1D8, TBL1X, TESC, TF, TFF2, TFF3, THBD, TIAM1, TIMM9, TLR4, TM4SF1, TMEM14B, TMEM70,
TNC, TNFAIP3, TNFAIP6, TPBG, TPPP3, TPX2, TSPAN8, UBB, UBE2S, UBL3, VCAM1, VDAC2, VWF, WDTC1, XK, YWHAE, ZBTB18, ZSCAN18

Down-regulated or lower (248):
ADAT1 ADCY7 ADCY9 ADH1B ADH5 AHNAK2 AKR1C3 ALG13 ALOX5 AMDHD2 ANKRD6 ANXA4 ANXA5 AOX1 APOD ARPC1B ASS1 BABAM2 BASP1 BDH2 BHLHE41 BLVRB BTG3 CAMK2N1 CAPN2
CASP10 CASP8 CBR4 CBS CCN3 CD55 CDC42EP3 CDH3 CDK14 CDKN1C CEMIP CEP70 CFD CHST15 CIAO3 CKAP4 CLCN3 CLIC3 CLIC5 CNOT4 COL11A1 COL14A1 COL9A3 CRABP2 CSNK1A1
CST6 CTBP2 CX3CR1 CYP1B1 CYP4B1 CYP4F3 DAB2 DAPK1 DCLK1 DHCR24 DHTKD1 DLK1 DTX4 DZIP1 ECI1 EHD3 ELF3 ENO2 EPHB2 FBLN1 FBLN5 FBXO11 FHOD3 FMO1 FNDC3B
FOLR1 FUT8 FXYD5 FZD6 GABRP GALNT11 GALNT14 GOLGA8H GPRC5A GRIA2 GSPT2 GSTA4 GULP1 HDGFL3 HDHD3 HIBCH ID4 IDH1 IFI35 IFIT1 IFT70A IGF1 IKZF1 INA ISYNA1
ITGA3 JADE2 JCHAIN KCNN4 KRCC1 KRT15 KRT17 KRT7 KRT81 L1CAM L1TD1 LAMA3 LCN2 LGSN LOX LPCAT1 LYN MAGEA4 MAMLD1 MATN2 MDK MEF2C MET MLPH MMP7
MRPS2 MSLN MTMR11 MUC16 MYBL1 MYOF NCOR2 NDNF NEDD9 NETO2 NMI NOTCH1 NOTCH2NLA NQO2 NUSAP1 OGN OLFM4 OSBPL10 P3H2 PAEP PAPSS2 PCCB PCLO PDGFD PDZK1IP1
PEX11A PGGHG PLAAT1 PLAGL1 PLAT PLCB1 PLEKHM1 PLPPR1 PLXNA1 PODXL PON3 PPFIA1 PPL PRAME PREPL PRKACB PRSS12 PSAT1 PTGER4 PTGES PTH2R PUF60 PXDN QPRT RAB15
RAB29 RAD51AP1 RBM26 RECK RGS13 RHOBTB3 RNF130 RPL39L RRAS2 RUNX1 RXRA S100A9 SATB1 SCGB1D2 SCGB2A1 SCGB2A2 SCN3A SCNN1A SCPEP1 SCRIB SCUBE2 SDC1 SEMA3C SERPINB9 SERPINE2
SIK1 SLC23A2 SLC34A2 SLC35E2B SLC38A10 SLC67A1 SLCO1B3 SLPI SMAD6 SORBS2 SOSTDC1 SPG11 SRD5A1 ST6GAL1 ST6GALNAC2 SUPV3L1 SYBU TCEAL9 TCFL5 TCN1 TFAP2C TGFBR3 THBS3 TMEFF1 TMEM45A
TNFSF10 TP53I3 TPSAB1 TPSB2 TRAM1 TRIM2 TRIM38 TRIM5 TSPAN4 TXNDC9 UCHL1 UVRAG VAMP8 VAT1 VLDLR VTCN1 WNT4 WT1 ZC3HAV1 ZFP36L2 ZNF107 ZNF195 ZNF200

Gene set: Diisononyl-Phthalate
